Organism: Homo sapiens
Source: Harmonizome dataset CMAP Signatures of Differentially Expressed Genes for Small Molecules
Set type: small molecule perturbation
Association: gene-small molecule associations by differential expression of gene following small molecule perturbation
Measurement: gene expression by microarray

Increased expression (99):
ABCD1, ABCF2, ACAP1, AEN, AGPAT4, AP2S1, ARFGAP1, ATP1B1, B3GAT3, BAHCC1, BBS9, BCL2L1, C1RL, CACTIN, CAPN15, CD180, CDS2, CENPT, CEP170B, CEP250, CHD3, CLASRP, CLTB, CRTC1, CTDNEP1,
DDR1-DT, DHX30, DPP4, ELP6, EML3, ERCC2, ESRRA, FBXL15, FBXW4P1, FKBP8, FUT8, GRINA, HCFC1, HECTD3, INO80B, INO80D, KDM4B, KHSRP, KIF3C, LYL1, MADD, MAP4, MAST2, MBD3, MED27,
MEF2D, MXD3, MXD4, MYH14, MYH15, MZT2B, NCOA1, NDE1, NSMF, OTUB1, PBXIP1, PCGF2, PEX6, PGAP4, PHF7, PLCB3, PLCG1, PLPPR3, POLR2A, PRDX2, PRKRIP1, PROS1, PTPA, PTPN18, RECQL5,
RTL10, RUNX3, SEC24D, SEMA3G, SF3A2, SFI1, SIN3B, SIPA1, SMARCC2, SPSB3, STOML1, SURF1, SYNGR1, TACC3, TBL1X, TEDC2, TEP1, THOP1, UQCC1, XRCC3, ZCWPW1, ZDHHC14, ZMYND8, ZNF236

Decreased expression (97):
- ABHD17B (abhydrolase domain containing 17B, depalmitoylase)
- ADAM10 (ADAM metallopeptidase domain 10)
- AIDA (axin interactor, dorsalization associated)
- APOL6 (apolipoprotein L6)
- ASAP1 (ArfGAP with SH3 domain, ankyrin repeat and PH domain 1)
- B3GNT2 (UDP-GlcNAc:betaGal beta-1,3-N-acetylglucosaminyltransferase 2)
- BBS10 (Bardet-Biedl syndrome 10)
- BPGM (bisphosphoglycerate mutase)
- BRCA2 (BRCA2 DNA repair associated)
- BRIP1 (BRCA1 interacting DNA helicase 1)
- C21orf91 (chromosome 21 open reading frame 91)
- CEP97 (centrosomal protein 97)
- CERT1 (ceramide transporter 1)
- CILK1 (ciliogenesis associated kinase 1)
- CISH (cytokine inducible SH2 containing protein)
- CLDND1 (claudin domain containing 1)
- CMAS (cytidine monophosphate N-acetylneuraminic acid synthetase)
- CWF19L1 (CWF19 like cell cycle control factor 1)
- DBR1 (debranching RNA lariats 1)
- DGAT1 (diacylglycerol O-acyltransferase 1)
- DLEU2 (deleted in lymphocytic leukemia 2)
- DYNC2H1 (dynein cytoplasmic 2 heavy chain 1)
- DYNC2I1 (dynein 2 intermediate chain 1)
- EEF1AKMT3 (EEF1A lysine methyltransferase 3)
- EIF2S3 (eukaryotic translation initiation factor 2 subunit gamma)
- EML4 (EMAP like 4)
- EMSY (EMSY transcriptional repressor, BRCA2 interacting)
- EXOC2 (exocyst complex component 2)
- EXOC5 (exocyst complex component 5)
- FKBP14 (FKBP prolyl isomerase 14)
- GATC (glutamyl-tRNA amidotransferase subunit C)
- GDE1 (glycerophosphodiester phosphodiesterase 1)
- GNA13 (G protein subunit alpha 13)
- GPHN (gephyrin)
- GTF2I (general transcription factor IIi)
- GTF3C4 (general transcription factor IIIC subunit 4)
- HACD3 (3-hydroxyacyl-CoA dehydratase 3)
- HP1BP3 (heterochromatin protein 1 binding protein 3)
- IGSF6 (immunoglobulin superfamily member 6)
- IREB2 (iron responsive element binding protein 2)
- ITFG1 (integrin alpha FG-GAP repeat containing 1)
- ITGA2 (integrin subunit alpha 2)
- LIG4 (DNA ligase 4)
- LMAN1 (lectin, mannose binding 1)
- LPAR4 (lysophosphatidic acid receptor 4)
- MAGOHB (mago homolog B, exon junction complex subunit)
- MANEA (mannosidase endo-alpha)
- MAP3K2 (mitogen-activated protein kinase kinase kinase 2)
- MCMBP (minichromosome maintenance complex binding protein)
- MTMR6 (myotubularin related protein 6)
- MYO5C (myosin VC)
- N4BP2L2-IT2 (N4BPL2 intronic transcript 2)
- NAA50 (N-alpha-acetyltransferase 50, NatE catalytic subunit)
- NEAT1 (nuclear paraspeckle assembly transcript 1)
- NIP7 (nucleolar pre-rRNA processing protein NIP7)
- NIPSNAP3B (nipsnap homolog 3B)
- NPIPB3 (nuclear pore complex interacting protein family member B3)
- NRAS (NRAS proto-oncogene, GTPase)
- OLR1 (oxidized low density lipoprotein receptor 1)
- PCOLCE2 (procollagen C-endopeptidase enhancer 2)
- PDK1 (pyruvate dehydrogenase kinase 1)
- PGM3 (phosphoglucomutase 3)
- PIBF1 (progesterone immunomodulatory binding factor 1)
- PIP4K2C (phosphatidylinositol-5-phosphate 4-kinase type 2 gamma)
- PJA2 (praja ring finger ubiquitin ligase 2)
- PPP4R3A (protein phosphatase 4 regulatory subunit 3A)
- PRRC1 (proline rich coiled-coil 1)
- PSAT1 (phosphoserine aminotransferase 1)
- PSMC3 (proteasome 26S subunit, ATPase 3)
- PTER (phosphotriesterase related)
- PUS7L (pseudouridine synthase 7 like)
- RAB23 (RAB23, member RAS oncogene family)
- RFX7 (regulatory factor X7)
- RNF146 (ring finger protein 146)
- SAMD9 (sterile alpha motif domain containing 9)
- SCD5 (stearoyl-CoA desaturase 5)
- SCYL2 (SCY1 like pseudokinase 2)
- SERPINB10 (serpin family B member 10)
- SGMS1 (sphingomyelin synthase 1)
- SLC17A5 (solute carrier family 17 member 5)
- SLC25A40 (solute carrier family 25 member 40)
- SMU1 (SMU1 DNA replication regulator and spliceosomal factor)
- SPIN1 (spindlin 1)
- TAF15 (TATA-box binding protein associated factor 15)
- TCTN2 (tectonic family member 2)
- THRAP3 (thyroid hormone receptor associated protein 3)
- TLR1 (toll like receptor 1)
- TLR4 (toll like receptor 4)
- TMEM50B (transmembrane protein 50B)
- TRIM22 (tripartite motif containing 22)
- TRIM25 (tripartite motif containing 25)
- TTF2 (transcription termination factor 2)
- XAF1 (XIAP associated factor 1)
- YIPF5 (Yip1 domain family member 5)
- ZBTB6 (zinc finger and BTB domain containing 6)
- ZNF124 (zinc finger protein 124)
- ZNF665 (zinc finger protein 665)

Set: amantadine-1344
